# cisplatin homo sapiens gpl6480 gse33482 chdir

Organism: Homo sapiens
Source: Enrichr library Drug Perturbations from GEO 2014
Set type: genes differentially expressed after treatment with a drug or compound
Resource: http://www.ncbi.nlm.nih.gov/geo/

Up-regulated or higher (188):
IGFBP7, FAM133A, HOTAIR, NMU, BACE2, SYN2, GUCY1A1, CHST15, TNFRSF19, CTSZ, ZNF365, PIERCE2, PPIC, DOK7, PTPRE, FGF13, PERP, TAFA5, RNF212, ZC3H12C, CCDC149, MYOC, DOCK5, FNDC4, TRIM58,
FILIP1, PKIB, HIVEP2, NFIB, TRIB2, SALL1, COL12A1, TDO2, LDAF1, S100A6, SFMBT2, CD55, SOX8, UST, NDRG1, SSH3, GALNT14, SLC9A9, ADGRE2, KANK1, LMF1, MDK, ANXA2P1, HOXC13, PDLIM1,
SPATA13, SEMA3C, MIR100HG, PRDM16-DT, VEGFC, TTC39C, NAV1, SPMIP6, POU2AF3, WNT3A, RALYL, RIN3, FMO5, HOXB13, LRRC7, ANKH, TSLP, ULK4P1, ST3GAL1, TENM3, RAB32, GALNT7, BEX1, KIF26B, ATP8B3,
TMCO4, HYLS1, JAKMIP1, P2RX5, TOX2, MYLIP, FGF1, KITLG, HECA, CD36, ALDH1A1, FAM9C, COL11A1, TWIST2, RMDN2, F10, OLFM1, HTRA1, NPTX2, CHRNA7, L3MBTL3, VSTM4, HOXC12, CLIC3, PARD3B,
MGST1, KLK1, LRRTM3, HSPA12B, LMCD1, TPD52L1, SYCP2, NR2F2, TCEAL8, LSAMP, ANXA2, DPYSL3, SRPX, INHBA, MLKL, SORL1, MNX1-AS1, KLHL29, KHDRBS3, DENND2C, BARX1, NFATC1, PRKCB, KNDC1, DYNLT3,
SOD3, PTPN3, GMPR, MYO6, SGK3, CGNL1, PAPPA, FGD4, HSPA12A, SACK1H, C1D, FUT4, PERM1, ITPKB, CSRP1, MCF2, PDGFC, SC5D, PPARG, DNAJC12, TMEM26, GREM2, CCDC3, CALN1, LOC389634,
SLC1A1, GUCY1B1, RUNX3, CDK14, AR, ABCB1, B3GNT5, SHTN1, ADGB, SLC4A4, EID3, JUN, TAFA4, TSHZ3, STAB1, IFNLR1, GNAI1, HPSE, ECEL1, MYO5B, TMEM98, MIRLET7BHG, KIAA0319, DKK2, PROCR,
PALM2AKAP2, GABRA5, CACNB4, PLAT, RETREG1, OSTF1, MAMLD1, CACNA1H, PRDM16, GCA, PMP22, CA13, SOST

Down-regulated or lower (202):
ACTN3, AGMO, AGT, ALPK2, ALX1, ANK3, ANKRD20A2P, ANKRD20A5P, ANO3, APOL3, AQP9, AREG, ARHGAP28, ARMCX2, ASB2, ASS1, ASXL3, ATCAY, BBOX1, BDNF, BST2, BUB3, CALCA, CARD17P, CASP1,
CASP4, CCDC178, CCR1, CD248, CD48, CD69, CDC50B, CDH6, CEP41, CHRDL1, COLEC12, CPA2, CPED1, CRABP1, CRABP2, CTTNBP2, CXCR4, CYB5R2, DIO3, DLK1, DLX6, DLX6-AS1, DNAJC15, DPYSL5, DTX3,
EN1, ENO2, ENTREP1, EPHA7, ERICH2, ESRRG, FABP3, FAM241A, FGF18, FGF20, FGF21, FIBIN, FLNC, FOLH1, FOLH1B, FOXL2, FSD2, FUT1, GATA5, GBP1, GBP5, GLI3, GNG8, GPRIN3, GRIA3,
GSG1, HKDC1, HLA-B, HLA-H, HLA-J, HOXB9, IFI27, IFITM1, IFNG, IL26, ISL1, ITGA1, ITM2A, KANK4, KCNMA1, KHDC1, KIF25-AS1, KLHDC8A, L1TD1, L3MBTL4, LACC1, LAMA1, LMO1, LMO4, LOC440040,
LOC727820, LRRC55, LRRTM4, LYPD1, LZTS1, MAB21L1, MARCKS, MBD2, MBD3L2, MEIS3, MFAP2, MFAP4, MIR7-3HG, MMRN1, MRFAP1L1, MSX1, MTMR9LP, MUC15, MYBPH, NAALAD2, NBEA, NEDD4L, NKX2-1, NLGN4X, NOX4,
NRXN1, NTNG1, NTS, NUDT10, OTOA, OTOL1, P2RY2, PARM1, PBX1, PCDH15, PCDH9, PDLIM3, PGAP4, PHOX2B, PI15, PIP5K1B, PITX2, POSTN, PPP1R1A, PRG4, PRR16, PSMB9, PYGM, RAB3IP, RBPMS,
RFPL1S, RGS1, RGS13, RNLS, SAXO6, SCN9A, SEC11C, SFTA3, SHOX2, SHROOM3, SIX3-AS1, SIX6, SLC15A3, SLC30A8, SLC5A12, SLC7A3, SNCA, SNX7, SOCS3, SOX2, SRPX2, STRA6, SUCNR1, SYT4, TAC1,
TES, TFEC, TIMP3, TLE4, TLX3, TMCC3, TNMD, TPH2, TRIM43, TRIM49, TRIM53AP, TRIM64, TRPC4, TWIST1, UACA, UCP2, VAV3, XIRP2, XIST, ZNF415, ZNF439, ZNF493, ZNF506, ZNF681, ZNF738,
ZPLD1, ZSCAN4

Study: GSE33482
